Organism: Homo sapiens
Source: Enrichr library LINCS L1000 Chem Pert
Set type: genes differentially expressed after treatment with a drug or compound
Resource: https://clue.io/

Up-regulated or higher (106):
- PAGR1 (PAXIP1 associated glutamate rich protein 1)
- SORBS3 (sorbin and SH3 domain containing 3)
- IDE (insulin degrading enzyme)
- ACO2 (aconitase 2)
- HCFC2 (host cell factor C2)
- HNF4G (hepatocyte nuclear factor 4 gamma)
- COL10A1 (collagen type X alpha 1 chain)
- TLCD3A (TLC domain containing 3A)
- KIRREL1 (kirre like nephrin family adhesion molecule 1)
- FAIM (Fas apoptotic inhibitory molecule)
- GEMIN4 (gem nuclear organelle associated protein 4)
- CCKBR (cholecystokinin B receptor)
- NPHP4 (nephrocystin 4)
- EIF1AX (eukaryotic translation initiation factor 1A X-linked)
- NUSAP1 (nucleolar and spindle associated protein 1)
- SH3BP5 (SH3 domain binding protein 5)
- UTP14A (UTP14A small subunit processome component)
- GPR22 (G protein-coupled receptor 22)
- ARID5B (AT-rich interaction domain 5B)
- FOXF1 (forkhead box F1)
- GABRB3 (gamma-aminobutyric acid type A receptor subunit beta3)
- ASS1 (argininosuccinate synthase 1)
- CDH3 (cadherin 3)
- ARHGAP33 (Rho GTPase activating protein 33)
- MTERF3 (mitochondrial transcription termination factor 3)
- CHD8 (chromodomain helicase DNA binding protein 8)
- PHGDH (phosphoglycerate dehydrogenase)
- LARP1 (La ribonucleoprotein 1, translational regulator)
- CACNG4 (calcium voltage-gated channel auxiliary subunit gamma 4)
- CEP85 (centrosomal protein 85)
- RNGTT (RNA guanylyltransferase and 5'-phosphatase)
- PTPRF (protein tyrosine phosphatase receptor type F)
- FBXL12 (F-box and leucine rich repeat protein 12)
- ADRA2A (adrenoceptor alpha 2A)
- ALDH3A1 (aldehyde dehydrogenase 3 family member A1)
- CLN8 (CLN8 transmembrane ER and ERGIC protein)
- CA14 (carbonic anhydrase 14)
- CCDC30 (coiled-coil domain containing 30)
- CLDN7 (claudin 7)
- CEP72 (centrosomal protein 72)
- SLC5A6 (solute carrier family 5 member 6)
- ARMC9 (armadillo repeat containing 9)
- DEGS1 (delta 4-desaturase, sphingolipid 1)
- JPT2 (Jupiter microtubule associated homolog 2)
- AASS (aminoadipate-semialdehyde synthase)
- CITED2 (Cbp/p300 interacting transactivator with ED-rich tail 2)
- PRCP (prolylcarboxypeptidase)
- AVP (arginine vasopressin)
- ACVRL1 (activin A receptor like type 1)
- UBQLN2 (ubiquilin 2)
- CYP2A7 (cytochrome P450 family 2 subfamily A member 7)
- AKR1B1 (aldo-keto reductase family 1 member B)
- DNAJC22 (DnaJ heat shock protein family (Hsp40) member C22)
- BCLAF1 (BCL2 associated transcription factor 1)
- IGHM (immunoglobulin heavy constant mu)
- CCL25 (C-C motif chemokine ligand 25)
- C5 (complement C5)
- ASPN (asporin)
- ARHGAP35 (Rho GTPase activating protein 35)
- CEP104 (centrosomal protein 104)
- RAC2 (Rac family small GTPase 2)
- CCDC59 (coiled-coil domain containing 59)
- CD44 (CD44 molecule (IN blood group))
- SPAG7 (sperm associated antigen 7)
- CDC40 (cell division cycle 40)
- HEMK1 (HemK methyltransferase 1, mitochondrial release factors N(5)-glutamine)
- DGCR11 (DiGeorge syndrome critical region gene 11)
- HSPH1 (heat shock protein family H (Hsp110) member 1)
- CHKB (choline kinase beta)
- CACNG5 (calcium voltage-gated channel auxiliary subunit gamma 5)
- ASAP2 (ArfGAP with SH3 domain, ankyrin repeat and PH domain 2)
- CAPN10 (calpain 10)
- ATP1A1 (ATPase Na+/K+ transporting subunit alpha 1)
- CARMIL1 (capping protein regulator and myosin 1 linker 1)
- APBA1 (amyloid beta precursor protein binding family A member 1)
- MELK (maternal embryonic leucine zipper kinase)
- ASRGL1 (asparaginase and isoaspartyl peptidase 1)
- DHRS12 (dehydrogenase/reductase 12)
- KIF5C (kinesin family member 5C)
- HDAC6 (histone deacetylase 6)
- ADH5 (alcohol dehydrogenase 5 (class III), chi polypeptide)
- HIGD1B (HIG1 hypoxia inducible domain family member 1B)
- ALG8 (ALG8 alpha-1,3-glucosyltransferase)
- TBC1D1 (TBC1 domain family member 1)
- GTF2E2 (general transcription factor IIE subunit 2)
- SIRT3 (sirtuin 3)
- CRYGC (crystallin gamma C)
- DICER1 (dicer 1, ribonuclease III)
- EN1 (engrailed homeobox 1)
- C11orf71 (chromosome 11 open reading frame 71)
- RBPMS (RNA binding protein, mRNA processing factor)
- ATP2C1 (ATPase secretory pathway Ca2+ transporting 1)
- HOMER2 (homer scaffold protein 2)
- PAN2 (poly(A) specific ribonuclease subunit PAN2)
- CALU (calumenin)
- IVNS1ABP (influenza virus NS1A binding protein)
- LAP3 (leucine aminopeptidase 3)
- CCR9 (C-C motif chemokine receptor 9)
- ATP11A (ATPase phospholipid transporting 11A)
- RBM6 (RNA binding motif protein 6)
- ADAMTS7 (ADAM metallopeptidase with thrombospondin type 1 motif 7)
- SMNDC1 (survival motor neuron domain containing 1)
- ADRA2B (adrenoceptor alpha 2B)
- ATXN2L (ataxin 2 like)
- CA4 (carbonic anhydrase 4)
- CEP76 (centrosomal protein 76)

Down-regulated or lower (38):
- AGGF1 (angiogenic factor with G-patch and FHA domains 1)
- ATP9A (ATPase phospholipid transporting 9A)
- BBLN (bublin coiled coil protein)
- CCL27 (C-C motif chemokine ligand 27)
- CDC16 (cell division cycle 16)
- CHST3 (carbohydrate sulfotransferase 3)
- DNM1L (dynamin 1L)
- ENOPH1 (enolase-phosphatase 1)
- FKBP14 (FKBP prolyl isomerase 14)
- GATA2 (GATA binding protein 2)
- GGCX (gamma-glutamyl carboxylase)
- GNAS (GNAS complex locus)
- GNPAT (glyceronephosphate O-acyltransferase)
- GUSB (glucuronidase beta)
- GUSBP11 (GUSB pseudogene 11)
- HNRNPL (heterogeneous nuclear ribonucleoprotein L)
- IFT81 (intraflagellar transport 81)
- INTS9 (integrator complex subunit 9)
- ITGA2B (integrin subunit alpha 2b)
- JMJD7 (jumonji domain containing 7)
- KAT8 (lysine acetyltransferase 8)
- LEPR (leptin receptor)
- LHCGR (luteinizing hormone/choriogonadotropin receptor)
- NOS2 (nitric oxide synthase 2)
- NQO2 (N-ribosyldihydronicotinamide:quinone dehydrogenase 2)
- NR0B1 (nuclear receptor subfamily 0 group B member 1)
- NRP1 (neuropilin 1)
- PKLR (pyruvate kinase L/R)
- PLSCR1 (phospholipid scramblase 1)
- PPIG (peptidylprolyl isomerase G)
- PRAF2 (PRA1 domain family member 2)
- REEP4 (receptor accessory protein 4)
- RPL18 (ribosomal protein L18)
- SOX11 (SRY-box transcription factor 11)
- UBE3C (ubiquitin protein ligase E3C)
- VCP (valosin containing protein)
- WNT7A (Wnt family member 7A)
- WSB2 (WD repeat and SOCS box containing 2)

Gene set: CPC006 HEPG2 6H-dg-041-40.0
